Set: Influenza life virus cycle regulated, PMC5990591 (Table1)
Species: Homo sapiens
Database: Enrichr library Table Mining of CRISPR Studies
Study: PMC5990591
Set type: hits from tables of published CRISPR screens

Genes (9):
HERC5, IFIH1, IFITM1, IFITM2, IFITM3, RHOBTB3, ROCK2, SERPINE1, TENT5A
